# BRD-K69932463_AZD-8055_HA1E_24_h_1.11_um

Organism: Homo sapiens
Source: Harmonizome dataset LINCS L1000 CMAP Signatures of Differentially Expressed Genes for Small Molecules
Set type: small molecule perturbation
Association: gene-small molecule associations by differential expression of gene following small molecule perturbation
Measurement: gene expression by L1000 assay

Increased expression (72):
- TSPAN4 (tetraspanin 4)
- EIF3F (eukaryotic translation initiation factor 3 subunit F)
- INHBA (inhibin subunit beta A)
- XIST (X inactive specific transcript)
- POSTN (periostin)
- BCL7A (BAF chromatin remodeling complex subunit BCL7A)
- AKR7A3 (aldo-keto reductase family 7 member A3)
- RFTN1 (raftlin, lipid raft linker 1)
- ATP9A (ATPase phospholipid transporting 9A)
- FEZ1 (fasciculation and elongation protein zeta 1)
- PDE4B (phosphodiesterase 4B)
- CAMLG (calcium modulating ligand)
- PLCB4 (phospholipase C beta 4)
- SATB1 (SATB homeobox 1)
- GSN (gelsolin)
- CDH4 (cadherin 4)
- IL2RG (interleukin 2 receptor subunit gamma)
- IGHD (immunoglobulin heavy constant delta)
- OLFM4 (olfactomedin 4)
- ETHE1 (ETHE1 persulfide dioxygenase)
- TGFB1I1 (transforming growth factor beta 1 induced transcript 1)
- HMGA2 (high mobility group AT-hook 2)
- AXIN1 (axin 1)
- F2R (coagulation factor II thrombin receptor)
- ID4 (inhibitor of DNA binding 4)
- SPATA20 (spermatogenesis associated 20)
- CHI3L1 (chitinase 3 like 1)
- OXA1L (OXA1L mitochondrial inner membrane insertase)
- SLC25A6 (solute carrier family 25 member 6)
- FBN2 (fibrillin 2)
- RGS5 (regulator of G protein signaling 5)
- RPL36 (ribosomal protein L36)
- CAMK2B (calcium/calmodulin dependent protein kinase II beta)
- GATA3 (GATA binding protein 3)
- NT5E (5'-nucleotidase ecto)
- CTSK (cathepsin K)
- DSP (desmoplakin)
- PTPRO (protein tyrosine phosphatase receptor type O)
- HBB (hemoglobin subunit beta)
- IRS2 (insulin receptor substrate 2)
- TRH (thyrotropin releasing hormone)
- INSM1 (INSM transcriptional repressor 1)
- SQSTM1 (sequestosome 1)
- TPP1 (tripeptidyl peptidase 1)
- EIF3H (eukaryotic translation initiation factor 3 subunit H)
- DUSP4 (dual specificity phosphatase 4)
- GPNMB (glycoprotein nmb)
- SPINK2 (serine peptidase inhibitor Kazal type 2)
- PSIP1 (PC4 and SRSF1 interacting protein 1)
- EIF3E (eukaryotic translation initiation factor 3 subunit E)
- SPRY1 (sprouty RTK signaling antagonist 1)
- FCGBP (Fc gamma binding protein)
- MAFF (MAF bZIP transcription factor F)
- SULF1 (sulfatase 1)
- RELB (RELB proto-oncogene, NF-kB subunit)
- GRIA2 (glutamate ionotropic receptor AMPA type subunit 2)
- SFRP4 (secreted frizzled related protein 4)
- SPRY2 (sprouty RTK signaling antagonist 2)
- NPDC1 (neural proliferation, differentiation and control 1)
- HAUS4 (HAUS augmin like complex subunit 4)
- NOP53 (NOP53 ribosome biogenesis factor)
- ABCA1 (ATP binding cassette subfamily A member 1)
- AREG (amphiregulin)
- SPRY4 (sprouty RTK signaling antagonist 4)
- MMP9 (matrix metallopeptidase 9)
- CEACAM5 (CEA cell adhesion molecule 5)
- RFNG (RFNG O-fucosylpeptide 3-beta-N-acetylglucosaminyltransferase)
- FOXN3 (forkhead box N3)
- SWAP70 (switching B cell complex subunit SWAP70)
- HOPX (HOP homeobox)
- IMPDH2 (inosine monophosphate dehydrogenase 2)
- HES1 (hes family bHLH transcription factor 1)

Decreased expression (97):
GLIPR1, FKBP11, AURKA, ALDOC, TMEM100, CDC20, H2BC12L, SSR1, EGF, PFN2, ITGAE, RAB5IF, SCARB1, HYOU1, GCLM, TIMM17A, UAP1, P4HA1, NR3C1, HSPB8, ITPR1, TFG, PDIA6, KDELR3, CRELD2,
SRPRB, HMGCR, P4HA2, MAL, ARF4, ADGRG1, CTSC, SQLE, DEFB1, CYB5A, UCHL3, SERP1, EIF4E2, ME1, CHST15, MYCBP, AKR1B10, CCL2, CAV2, AKR1C1, IDI1, GPX3, MARS1, PPP1R3C, ADI1,
MSMO1, SLC16A3, ASNS, MPZL1, CBR3, DDIT4, DHCR7, SCD, EPHX1, CYCS, LDLR, HSPA5, LRRC59, BNIP3, TXNDC9, AK4, 1060P11.3, OAT, H2BC12, RBP1, PON2, ELOVL6, VAMP8, SC5D, APOA2,
DHCR24, MAN1A1, PGK1, SLC19A2, IGFBP5, BAG3, ROBO1, BAG2, PHGDH, HERPUD1, ARG2, TNFAIP3, STC1, ACSL3, ENO1, CETN2, GPC3, INSIG1, HMGCS1, ALB, PELO, NHERF1
